Organism: Homo sapiens
Source: CM4AI KOLF21J CRISPRi Gene Perturbation Atlas, Harmonizome

Up-regulated genes (255):
GPD1, CFHR1, SLC38A8, FARP1, ADAT3, STMN4, COL4A2, ZNF229, TRIM15, LMX1B, DRICH1, ANKRD2, SPATS1, PPP1R3E, RNASE3, IGFBP5, IL31RA, ADRB1, RGN, CIMIP2C, H2BC7, SPEGNB, SPINK6, LIF, TPTE,
RBM20, CRPPA, KRT80, ADORA2B, CHRNA1, CUL2, PDE6C, CDH5, ISM1, WASF3, CFAP206, SYAP1, PGA5, NR1H4, FAM186A, CCDC198, REN, BTC, TEX13B, INHBB, HOXD1, FAM167A, TNR, EBF2, WNT9B,
SH2D6, MEIOB, MBD3L3, PCDHGB7, ALDH1A1, IFIT1B, EHF, ADGRF1, ARHGDIG, S100A9, TNC, KIRREL2, C3orf22, BGN, NECTIN3, LAMP3, CARD16, LOC124906010, AQP1, CFB, GJB5, NME5, POF1B, STAMBP, CYP4X1,
CIMIP2A, RCC1L, PIP5K1B, FGF8, UPK3B, TRMT44, TRIM31, AIPL1, DMRTB1, CIMIP6, GSTT2, NKX2-8, NR4A3, SLC5A11, PPP1R14C, FAM131C, ANGPTL2, PTH, EVPLL, GNGT2, EPGN, LRRC61, EFCAB12, DAPP1, POLR2C,
SRL, FMOD, HTD2, CSTA, SFT2D2, ABCB11, SERPINA5, PCDHA12, OR5V1, SLC16A8, ATP2B3, FGD2, MYRFL, NUDT18, KCP, EIF3CL, ZIC4, BMP8A, BAAT, CASP4, LRTM2, PIWIL1, FCMR, FAM13A, EDAR,
GLT1D1, C19orf67, PPEF2, TNRC6B, OR52H1, MYOZ2, ZNF550, GPR84, TEX13C, RSAD2, GOLGA8T, GPR21, MLIP, TAS2R43, PRSS55, TAS2R3, TGM4, STAP1, TACSTD2, ARMC8, SPMIP3, ZC2HC1B, OCM, MYDGF, ABHD6,
EXOC1L, SLC46A2, SELPLG, TTYH1, HAO2, IL36G, TRPM1, TMEM88, SV2C, C1orf87, SMIM5, ZKSCAN3, VWA7, NHLRC1, CALML6, SP110, ZP3, LCN8, SPAM1, CFAP47, FBLN7, KRTAP13-4, SFTA2, C5AR2, CSDC2,
HSD3B7, NPIPB8, MYO1A, PPP2R3B, LUC7L2, LVRN, BARX2, BFSP2, SHC4, BIRC3, KBTBD2, RTN4RL1, LOC124903317, CLEC18A, TXNDC8, TIPRL, GPR20, FGG, SIDT1, FAM228A, ICAM5, SMIM45, PIGM, PTGFR, PECAM1,
LTF, KCNS1, SPRR2B, MS4A4E, PTGFRN, GLYAT, GRAP, IL19, MYF6, SDSL, CYP3A4, KCNMB1, NELL1, SPDYE9, NACAD, C1orf232, CIB4, MRPS35, CTSF, APLNR, MYOCOS, MTFR1L, NCAPH, DOK7, CYP4F12,
WNK4, PLB1, CSNK2A3, PLA2G2C, GGACT, ARGFX, ROGDI, QRICH2, FUT5, GNAT3, PRKCQ, BBS9, CHN1, SYT15, SQOR, TPSD1, CRYBB2, MT3, SLC36A3, ARHGAP23, BSX, CSNK2A2IP, KLK12, PCDHGA12, MS4A6E,
C1orf54, UGT1A8, CYBB, EMCN, SLC45A2

Silenced gene: ACTRT3
